BRD-K53540914
Homo sapiens, Harmonizome dataset LINCS L1000 CMAP Chemical Perturbation Consensus Signatures

Set type: small molecule perturbation
Association: gene-small molecule associations by differential expression of gene following small molecule perturbation
Measurement: gene expression by L1000 assay

Increased expression (239):
FAS, LSM6, UBE2V2, POLR2K, GTF2A2, NDUFC1, MAD2L1BP, IER3IP1, DMAC2L, ID2, RPS27L, GEMIN2, EAPP, DCLRE1C, GLRX3, TPGS2, AOPEP, ZNHIT3, CDC123, ETFA, TIMM8B, RAB4A, HNRNPF, MTX2, ASMTL-AS1,
KCNK1, GDF9, KYAT3, LUC7L2, VAPB, PDHB, PIGP, CHCHD2, MRPS28, MDH1, GREB1L, SDHB, GRP, EXOSC8, ATP6V0B, DSG2, PTAFR, RNFT1, CFAP20, PHF20L1, JMJD7, EEF1E1, PSMD8, PTS, COPS5,
ATP5MC3, GFUS, DCTN6, TRMO, SELENOT, ZDHHC13, SNX5, LAMTOR5, TGIF1, FDX1, SIAH1, TRAK1, TM2D1, ARPC3, LSM1, ORMDL2, EBAG9, LARP7, NDUFS4, MED28, BAG2, NDUFS1, GNL3, MRPL13, RPL10A,
CDKN1A, AP4S1, POLDIP2, RPL15, SUMO4, NDUFB3, BPNT2, ABT1, WSB2, NKX2-5, RPS20, FAAP24, RPS14, PBK, TUBA8, GTF3C3, CCT6A, YIPF5, SEMA4G, GLTP, CHMP6, SLC31A2, TSPAN6, NDUFV2, CAMK2A,
MPC2, CARD8, RTCA, PEAK1, SS18L2, CEPT1, HSPE1, ASXL2, MYCBP, HSPA14, ARMC1, RAB1A, FOLR2, ZC3H15, ESD, SLC67A1-AS, SSBP1, DONSON, ZFYVE21, YAF2, CD80, SNRPD1, MAIP1, MARCHF5, SMIM8,
LYRM2, BICD2, SNRPG, ZFAND1, NFYB, RBM3, UBE2V1, SMARCE1, ME2, TAPT1, PPIB, NEIL3, VTI1B, SNHG32, ATG5, CHP1, CCKAR, MRPL19, GABPB1, HAUS4, RPS16, COMMD10, ATP6V1H, RPP14, N4BP2L1,
OLFML2B, LHX6, MAGOH, CNPY2, RIDA, UBE2B, SLC35F6, NIPAL2, NDUFB5, OR1F2P, MARCHF7, COPS8, TPP2, RPL39L, ABCD3, SEC23IP, RSL24D1, IGFLR1, PPIC, RALB, EIF3J, BDH1, NKTR, CAPZA2, DSG3,
TPRKB, TMEM230, SEC23A, BARX2, PIGB, MON2, SCCPDH, MACROH2A2, GMCL1, SKIC8, RAN, B2M, AP3B1, ZFHX4, UQCRFS1, AZIN1, SCN5A, CENPN, CYP2C18, KCNJ8, C11orf58, SLC41A3, TINF2, DGUOK, TOMM22,
UCHL5, RSRC1, ABCA4, HACD1, PPCS, SMNDC1, CES1, CRYZ, RPL35A, OASL, MRPS33, WDR55, SNAI2, GP2, CHMP1B, CDK4, TXNL4A, ADIRF, LSM2, RCN2, MLH1, DYNC1I2, ATP5MC2, MMD, CD99,
LINC00472, SIRPA, PIGH, THUMPD2, CYB5R4, PEX2, MROH7, NEK7, SCMH1, MTHFS, ALG5, ANAPC10, FILIP1L, MRPS7

Decreased expression (236):
ZNF549, WRNIP1, SCN4A, INSRR, EIF2D, GPATCH2L, LDLRAP1, DDAH1, TAS2R9, GYPA, CD247, PSG9, POU2F3, EMC1, TMEM158, CXCL1, AMMECR1, DNAJC28, TAS2R4, ZNF695, CD2BP2, CD7, C1QTNF1, ZNF41, SRGAP3,
RHD, GLG1, TNFRSF25, MAPKAPK2, MMRN1, PTP4A2, PCDHA6, TFAP2B, SEC14L4, ADCY10, SH2B1, HMCES, CXCL6, ARHGEF7, CXCL5, TAS2R16, ICAM4, LPCAT1, UGGT1, TIMM44, USP48, PRR5, OMP, MRM3, PACSIN2,
RBM8A, IFNA8, LDOC1, LIM2, RFPL1, MOGS, GRAMD4, IER2, ACADVL, RASSF8, JUND, RNF40, SGSM3, GRIN2B, SAGE1, CCDC47, SSTR3, E4F1, GNAT3, ABHD17A, ZNF580, RGSL1, RND3, CAPRIN2, MAN1C1,
GAK, DNAH9, CD3E, ADD1, KCTD13, AFAP1, PLSCR2, TOMM70, ITGB1BP2, PRKN, TULP2, DDI2, PIGQ, FBXO4, GRAP, SYNGR4, DPM3, REX1BD, IFNA5, GRN, STAU1, DGCR5, TBC1D17, MICALL2, TTC38,
RUNX1, IRF7, ADAMTS7, ADAMTS1, S1PR2, MYL4, PRKCSH, VAMP2, IRF2BP1, MIA2, SF3A3, TNP2, RNASE3, LCK, SPTA1, RPL23AP7, OTOR, FOXO3, ICAM5, SPSB3, AREL1, IGF2BP2, ABCB9, FBXO28, NOS2,
MYBPH, RHCE, YTHDF1, KLRB1, GLRA3, IRF3, ZZEF1, DRD4, ATP1B4, TXK, LONP1, MYCT1, GBA1LP, EXTL1, TEAD4, ZAP70, PDZD7, MTMR12, DEXI, TCL6, GLRA1, GFI1B, CLTCL1, KLRF1, DRD2,
EIF3B, KLF13, FAM120C, CBX7, B3GALT5, GPRC5D, TMEM184B, CLCA3P, CD5L, LAMP1, GNRH1, NEU2, S100A6, PPP4R2, PCSK7, GALNT8, DCC, SLC9A1, BPGM, ABCA2, GP6, FOXH1, CERK, FOXM1, IRGC,
PPP1R14D, COL13A1, DRD3, MTNR1A, XAB2, RBMY2FP, CADM4, EPB42, MOS, PSORS1C1, HAND2, PRF1, OR2J3, ECHDC2, BMP8B, MYBPC2, TDRKH, DVL2, SF3A2, HBBP1, HAUS6, POMT1, NKG7, TFIP11, REPS2,
PHB2, DGCR8, AHSP, TTC13, STUB1, RSPH6A, SLC25A44, ZBTB7A, LDHAL6B, KAZN, NONO, RAP1GAP2, TMEM51, GALC, CCL5, WRAP53, VCL, AKT2, ADORA1, THPO, PAQR3, EXOC3, SPECC1L, ADARB1, ZBTB17,
EPB41, IGFBP6, TP53I11, SLC47A1, CHMP1A, APBA2, LINC00588, IL7R, MMRN2, VLDLR, MYH8
